CPC005 MCF7 6H-n-formylmethionylalanine-10.0
Homo sapiens, Enrichr library LINCS L1000 Chem Pert

Set type: genes differentially expressed after treatment with a drug or compound
Resource: https://clue.io/

Up-regulated or higher (14):
AASS ASPN CLCNKB CTRL DDX10 DNMT1 FSD1 IL27RA ITGA2 KCNK15 LAP3 MYCBP PDE4DIP SFRP1

Down-regulated or lower (6):
ALDH7A1, ATP2B3, CALY, GAR1, HTR2C, KIF18B
